Organism: Homo sapiens
Source: Harmonizome dataset LINCS L1000 CMAP Signatures of Differentially Expressed Genes for Small Molecules
Set type: small molecule perturbation
Association: gene-small molecule associations by differential expression of gene following small molecule perturbation
Measurement: gene expression by L1000 assay

Increased expression (26):
CTSL, NEK3, YWHAE, NTRK2, GLUL, NQO1, CACYBP, IER5, MT1M, HSPA6, RGCC, NAMPT, UCP2, DNAJB1, NEBL, ACOT13, RNASE1, HMOX1, SQSTM1, JCHAIN, 1060P11.3, HSPH1, CD52, ASNS, FTH1,
MME

Decreased expression (22):
HOXC6 CHRDL1 MGP NFIB TBC1D1 TGFBR2 HLA-F ADGRG2 QPCT TCN1 S100A2 BCHE CCND1 TNS3 LAPTM4B RRS1 S100A10 TNC SERPINE2 PNMA2 IER3 SERPINB5

Gene set: BRD-K56593336_-666_A375_6.0_h_10.0_um
